Gene list: Tofacitinib (citrate)_J82
Species: Homo sapiens
Database: Harmonizome dataset Tahoe Therapeutics Tahoe 100M Perturbation Atlas
Description: Tofacitinib (citrate) perturbation in J82 cell line (Tahoe Therapeutics)
Set type: drug perturbation
Association: gene-drug perturbation associations by differential expression of gene following drug perturbation
Measurement: gene expression by RNA-seq

Increased expression (100):
- NALF1 (NALCN channel auxiliary factor 1)
- CD44 (CD44 molecule (IN blood group))
- FTH1 (ferritin heavy chain 1)
- MT2A (metallothionein 2A)
- ENO1 (enolase 1)
- MYH9 (myosin heavy chain 9)
- B2M (beta-2-microglobulin)
- RHOA (ras homolog family member A)
- IGFBP3 (insulin like growth factor binding protein 3)
- SET (SET nuclear proto-oncogene)
- PODXL (podocalyxin like)
- PARD3B (par-3 family cell polarity regulator beta)
- PALM2AKAP2 (PALM2 and AKAP2 fusion)
- PTK2 (protein tyrosine kinase 2)
- MACF1 (microtubule actin crosslinking factor 1)
- SLC12A8 (solute carrier family 12 member 8)
- EEF2 (eukaryotic translation elongation factor 2)
- BZW1 (basic leucine zipper and W2 domains 1)
- FAF1 (Fas associated factor 1)
- DCBLD2 (discoidin, CUB and LCCL domain containing 2)
- CALR (calreticulin)
- HNRNPU (heterogeneous nuclear ribonucleoprotein U)
- ERBIN (erbb2 interacting protein)
- HSP90AA1 (heat shock protein 90 alpha family class A member 1)
- MYL6 (myosin light chain 6)
- TPM3 (tropomyosin 3)
- HSP90AB1 (heat shock protein 90 alpha family class B member 1)
- ALCAM (activated leukocyte cell adhesion molecule)
- RPS3 (ribosomal protein S3)
- ZNF841 (zinc finger protein 841)
- RAI14 (retinoic acid induced 14)
- POTEF (POTE ankyrin domain family member F)
- SMURF2 (SMAD specific E3 ubiquitin protein ligase 2)
- EIF4G1 (eukaryotic translation initiation factor 4 gamma 1)
- VEGFA (vascular endothelial growth factor A)
- DST (dystonin)
- SRRM2 (serine/arginine repetitive matrix 2)
- PTPRG (protein tyrosine phosphatase receptor type G)
- CALM2 (calmodulin 2)
- AXL (AXL receptor tyrosine kinase)
- SMYD3 (SET and MYND domain containing 3)
- PRRC2B (proline rich coiled-coil 2B)
- AOPEP (aminopeptidase O (putative))
- MBNL1 (muscleblind like splicing regulator 1)
- PLOD2 (procollagen-lysine,2-oxoglutarate 5-dioxygenase 2)
- LPP (LIM domain containing preferred translocation partner in lipoma)
- ANXA2 (annexin A2)
- CMSS1 (cms1 ribosomal small subunit homolog)
- MAP4K4 (mitogen-activated protein kinase kinase kinase kinase 4)
- CORO1C (coronin 1C)
- PRIM2 (DNA primase subunit 2)
- AGAP1 (ArfGAP with GTPase domain, ankyrin repeat and PH domain 1)
- CANX (calnexin)
- RABGAP1L (RAB GTPase activating protein 1 like)
- HSPA8 (heat shock protein family A (Hsp70) member 8)
- EIF3A (eukaryotic translation initiation factor 3 subunit A)
- LDHA (lactate dehydrogenase A)
- RAD51B (RAD51 paralog B)
- ASPH (aspartate beta-hydroxylase)
- PBX3 (PBX homeobox 3)
- P4HA1 (prolyl 4-hydroxylase subunit alpha 1)
- SMARCC1 (SWI/SNF related BAF chromatin remodeling complex subunit C1)
- PHLDB2 (pleckstrin homology like domain family B member 2)
- VCL (vinculin)
- DNAJC5 (DnaJ heat shock protein family (Hsp40) member C5)
- LIMCH1 (LIM and calponin homology domains 1)
- NEK7 (NIMA related kinase 7)
- RPS2 (ribosomal protein S2)
- MSN (moesin)
- RPL7 (ribosomal protein L7)
- UGGT2 (UDP-glucose glycoprotein glucosyltransferase 2)
- IGF2BP2 (insulin like growth factor 2 mRNA binding protein 2)
- ASAP1 (ArfGAP with SH3 domain, ankyrin repeat and PH domain 1)
- CALU (calumenin)
- SCAPER (S-phase cyclin A associated protein in the ER)
- MAPKAP1 (MAPK associated protein 1)
- HIF1A (hypoxia inducible factor 1 subunit alpha)
- CDK17 (cyclin dependent kinase 17)
- ZFAND3 (zinc finger AN1-type containing 3)
- NPM1 (nucleophosmin 1)
- SH3RF1 (SH3 domain containing ring finger 1)
- UACA (uveal autoantigen with coiled-coil domains and ankyrin repeats)
- BCL2L1 (BCL2 like 1)
- ATG7 (autophagy related 7)
- PCLO (piccolo presynaptic cytomatrix protein)
- VMP1 (vacuole membrane protein 1)
- SERBP1 (SERPINE1 mRNA binding protein 1)
- MYCBP2 (MYC binding protein 2)
- GLIS3 (GLIS family zinc finger 3)
- TUBB4B (tubulin beta 4B class IVb)
- RPS17 (ribosomal protein S17)
- DPYD (dihydropyrimidine dehydrogenase)
- AHNAK (AHNAK nucleoprotein)
- EXOC4 (exocyst complex component 4)
- RANBP17 (RAN binding protein 17)
- RACK1 (receptor for activated C kinase 1)
- MLPH (melanophilin)
- APP (amyloid beta precursor protein)
- UTRN (utrophin)
- RPL9 (ribosomal protein L9)

Decreased expression (100):
- FTL (ferritin light chain)
- AKAP12 (A-kinase anchoring protein 12)
- MARCKS (myristoylated alanine rich protein kinase C substrate)
- MT1X (metallothionein 1X)
- UGCG (UDP-glucose ceramide glucosyltransferase)
- FN1 (fibronectin 1)
- GAPDH (glyceraldehyde-3-phosphate dehydrogenase)
- HLA-B (major histocompatibility complex, class I, B)
- NDRG1 (N-myc downstream regulated 1)
- HSPA5 (heat shock protein family A (Hsp70) member 5)
- TRIO (trio Rho guanine nucleotide exchange factor)
- FNDC3B (fibronectin type III domain containing 3B)
- DLG1 (discs large MAGUK scaffold protein 1)
- ABI3BP (ABI family member 3 binding protein)
- ABCA1 (ATP binding cassette subfamily A member 1)
- CTSD (cathepsin D)
- TSC22D2 (TSC22 domain family member 2)
- ADM (adrenomedullin)
- F3 (coagulation factor III, tissue factor)
- PDIA3 (protein disulfide isomerase family A member 3)
- ZFP36L1 (ZFP36 like 1 zinc finger CCCH-type)
- GNAS (GNAS complex locus)
- TMSB10 (thymosin beta 10)
- HSP90B1 (heat shock protein 90 beta family member 1)
- IFITM3 (interferon induced transmembrane protein 3)
- PKM (pyruvate kinase M1/2)
- BASP1 (brain abundant membrane attached signal protein 1)
- YWHAZ (tyrosine 3-monooxygenase/tryptophan 5-monooxygenase activation protein zeta)
- IFI6 (interferon alpha inducible protein 6)
- DEK (DEK proto-oncogene)
- ZNF432 (zinc finger protein 432)
- ELL2 (elongation factor for RNA polymerase II 2)
- RBPJ (recombination signal binding protein for immunoglobulin kappa J region)
- SLC2A3 (solute carrier family 2 member 3)
- AFAP1 (actin filament associated protein 1)
- HLA-A (major histocompatibility complex, class I, A)
- CADM1 (cell adhesion molecule 1)
- SUCO (SUN domain containing ossification factor)
- TGFB2 (transforming growth factor beta 2)
- SOD2 (superoxide dismutase 2)
- UBA6 (ubiquitin like modifier activating enzyme 6)
- IFITM1 (interferon induced transmembrane protein 1)
- GPRC5A (G protein-coupled receptor class C group 5 member A)
- RYBP (RING1 and YY1 binding protein)
- SCD (stearoyl-CoA desaturase)
- STAU1 (staufen double-stranded RNA binding protein 1)
- RBM39 (RNA binding motif protein 39)
- S100A6 (S100 calcium binding protein A6)
- FOSL1 (FOS like 1, AP-1 transcription factor subunit)
- IGFBP5 (insulin like growth factor binding protein 5)
- SNX14 (sorting nexin 14)
- ERO1A (endoplasmic reticulum oxidoreductase 1 alpha)
- ADARB1 (adenosine deaminase RNA specific B1)
- CBFA2T2 (CBFA2/RUNX1 partner transcriptional co-repressor 2)
- USP3 (ubiquitin specific peptidase 3)
- SULF1 (sulfatase 1)
- ABTB2 (ankyrin repeat and BTB domain containing 2)
- HMGB1 (high mobility group box 1)
- PPDPF (pancreatic progenitor cell differentiation and proliferation factor)
- RPL27A (ribosomal protein L27a)
- HILPDA (hypoxia inducible lipid droplet associated)
- PFN1 (profilin 1)
- GLS2 (glutaminase 2)
- UFM1 (ubiquitin fold modifier 1)
- TPD52 (tumor protein D52)
- IRF2BP2 (interferon regulatory factor 2 binding protein 2)
- FGFR1 (fibroblast growth factor receptor 1)
- PRELID2 (PRELI domain containing 2)
- PLIN2 (perilipin 2)
- BTG1 (BTG anti-proliferation factor 1)
- RUNX1 (RUNX family transcription factor 1)
- EGFR (epidermal growth factor receptor)
- PGK1 (phosphoglycerate kinase 1)
- VDAC1 (voltage dependent anion channel 1)
- KMT2E (lysine methyltransferase 2E (inactive))
- MAP1LC3B (microtubule associated protein 1 light chain 3 beta)
- HSPH1 (heat shock protein family H (Hsp110) member 1)
- SEPTIN7 (septin 7)
- IQGAP1 (IQ motif containing GTPase activating protein 1)
- JUN (Jun proto-oncogene, AP-1 transcription factor subunit)
- LMAN1 (lectin, mannose binding 1)
- ZNF292 (zinc finger protein 292)
- RAB1A (RAB1A, member RAS oncogene family)
- SLC25A37 (solute carrier family 25 member 37)
- PTPRJ (protein tyrosine phosphatase receptor type J)
- INSIG1 (insulin induced gene 1)
- TRPC4 (transient receptor potential cation channel subfamily C member 4)
- ABL1 (ABL proto-oncogene 1, non-receptor tyrosine kinase)
- SQSTM1 (sequestosome 1)
- RTN4 (reticulon 4)
- NAMPT (nicotinamide phosphoribosyltransferase)
- MYOF (myoferlin)
- MPZL1 (myelin protein zero like 1)
- SDC4 (syndecan 4)
- PCBP2 (poly(rC) binding protein 2)
- UBC (ubiquitin C)
- MMAB (metabolism of cobalamin associated B)
- CCNL1 (cyclin L1)
- ATP2B1 (ATPase plasma membrane Ca2+ transporting 1)
- TAPBP (TAP binding protein)
